PHF20L1
Homo sapiens, CM4AI KOLF21J CRISPRi Gene Perturbation Atlas, Harmonizome

Up-regulated genes (244):
ABHD13, ACOT12, ADAMTSL5, ADGRE1, ADRA1B, ADRA2B, AGK, AGT, ALLC, ANKRD20A1, APOH, ARID3A, ARL5C, ASMT, ATOH7, B3GALT5, BDKRB1, BEND2, BHLHE41, BLK, BLNK, BPIFC, C10orf90, C1GALT1C1, C1orf116,
C3orf22, CABS1, CAPN12, CAPN9, CCDC137, CCIN, CCL25, CD177, CDHR5, CELF6, CFC1, CIMIP2B, CLEC14A, CLEC7A, CLRN2, CMTM5, CNTNAP3B, COX7B2, CREB3L3, CRLF2, CSGALNACT2, CST1, CTSS, CTXN2, CUTA,
CXCL16, CYB5R3, CYP21A2, CYP26B1, CYP26C1, DBN1, DEFB134, DET1, DGCR6, DNAAF1, DNAJC16, DOK4, DUSP29, E2F8, EFCAB9, ELOVL3, ENTPD3, EPC1, EPHB3, ERGIC2, FANCD2, FCER2, FCN1, FGR, FOLR1,
FOXD1, FOXRED2, FUT6, GABRD, GALNT5, GALNT8, GALP, GGA3, GIGYF1, GJB5, GNA15, GNAI1, GP1BB, GRAP, GTPBP10, GTSF1, HEPACAM, HES2, HUWE1, IER5L, IFITM10, IFNLR1, IP6K3, ISM2, KCNA5,
KCNK4, KCNT1, KEL, KLB, KY, LAX1, LCN1, LDHAL6B, LGI2, LIMS3, LIPH, LMF1, LOXL4, LRRC73, LSM3, LTB, LY6H, MAEL, MAGT1, MAPK11, MARCHF4, MED21, MEIG1, MEIKIN, MEP1A,
MEPE, MFAP5, MMP3, MOB3B, MPHOSPH6, MROH5, MS4A12, MS4A13, MS4A7, MT1A, MT1M, MYOM3, MYOZ2, NDUFB8, NMBR, NPC1L1, NR4A2, NR5A1, NRROS, OAS2, OLFML1, OR2A5, OR5H2, OSTN, OVOL3,
P2RX2, PAX5, PCBD2, PCDHB1, PEAR1, PER2, PHOX2A, PIK3R6, PKMYT1, PLA1A, PLA2G1B, PLEKHS1, PNMA6F, POMGNT1, PRB4, PRDM7, PRSS22, PTK6, PTPN18, RAB6C, RABEP1, RASA4, RBIS, REG4, REM1,
RFX6, RGPD3, RHCG, RLN1, ROM1, RS1, S100A1, SAA4, SCPPPQ1, SDR39U1, SERTM2, SGK3, SHE, SHROOM3, SIGLEC5, SLC22A25, SLC22A8, SLC25A12, SLC26A11, SLC2A2, SLC34A1, SLC35A3, SLC35G5, SLC38A11, SMG9,
SMIM28, SPHK1, SPPL2B, SPTA1, SSTR5, SYT15, SYT5, TBC1D10C, TCAF1, TCERG1L, TCF21, TECR, TF, TGM7, THPO, TIGIT, TLR4, TLR6, TMEM156, TRAT1, TREML4, TTBK1, TTC7B, TYROBP, UBE2N,
UBE2NL, UBXN10, UGT2A1, VWA5B2, VXN, XKR7, XPNPEP2, ZAR1, ZBTB9, ZDHHC12, ZFP92, ZFPM1, ZNF107, ZNF132, ZNF230, ZNF334, ZNF503, ZNF556, ZNF648
